Organism: Homo sapiens
Source: Enrichr library LINCS L1000 Chem Pert
Set type: genes differentially expressed after treatment with a drug or compound
Resource: https://clue.io/

Up-regulated or higher (7):
HMOX1 DNM1L EPHX1 CD74 PENK CYP1B1 SNAP25

Down-regulated or lower (13):
- AKAP12 (A-kinase anchoring protein 12)
- RND3 (Rho family GTPase 3)
- TFF1 (trefoil factor 1)
- ANXA1 (annexin A1)
- CCL2 (C-C motif chemokine ligand 2)
- GATA3 (GATA binding protein 3)
- SERPINE1 (serpin family E member 1)
- FHL1 (four and a half LIM domains 1)
- RGS5 (regulator of G protein signaling 5)
- TIPARP (TCDD inducible poly(ADP-ribose) polymerase)
- SFN (stratifin)
- DKK1 (dickkopf Wnt signaling pathway inhibitor 1)
- ST3GAL5 (ST3 beta-galactoside alpha-2,3-sialyltransferase 5)

Gene set: LJP007 A549 24H-ibrutinib-10
